Set: CPC006 SNGM 6H-7b-cis-10.0
Species: Homo sapiens
Database: Enrichr library LINCS L1000 Chem Pert
Set type: genes differentially expressed after treatment with a drug or compound
Resource: https://clue.io/

Up-regulated or higher (75):
- ABCA1 (ATP binding cassette subfamily A member 1)
- ADAMTS7 (ADAM metallopeptidase with thrombospondin type 1 motif 7)
- AKAP8L (A-kinase anchoring protein 8 like)
- AKAP9 (A-kinase anchoring protein 9)
- ALDOB (aldolase, fructose-bisphosphate B)
- APEH (acylaminoacyl-peptide hydrolase)
- APOC4 (apolipoprotein C4)
- ARHGDIA (Rho GDP dissociation inhibitor alpha)
- ARID4B (AT-rich interaction domain 4B)
- ASB4 (ankyrin repeat and SOCS box containing 4)
- ASRGL1 (asparaginase and isoaspartyl peptidase 1)
- ATG5 (autophagy related 5)
- BMP1 (bone morphogenetic protein 1)
- C11orf71 (chromosome 11 open reading frame 71)
- CASP6 (caspase 6)
- CCDC59 (coiled-coil domain containing 59)
- CDK10 (cyclin dependent kinase 10)
- CDV3 (CDV3 homolog)
- CEP57 (centrosomal protein 57)
- CEP97 (centrosomal protein 97)
- CRYGA (crystallin gamma A)
- CTRB2 (chymotrypsinogen B2)
- CYLD (CYLD lysine 63 deubiquitinase)
- DICER1 (dicer 1, ribonuclease III)
- DLGAP4 (DLG associated protein 4)
- DPF2 (double PHD fingers 2)
- DTL (denticleless E3 ubiquitin protein ligase adapter)
- ECEL1 (endothelin converting enzyme like 1)
- EN1 (engrailed homeobox 1)
- ERLIN1 (ER lipid raft associated 1)
- FRZB (frizzled related protein)
- GZMH (granzyme H)
- HESX1 (HESX homeobox 1)
- HMGA2 (high mobility group AT-hook 2)
- HSP90B1 (heat shock protein 90 beta family member 1)
- HSPH1 (heat shock protein family H (Hsp110) member 1)
- IGF1R (insulin like growth factor 1 receptor)
- IGF2BP2 (insulin like growth factor 2 mRNA binding protein 2)
- IGHM (immunoglobulin heavy constant mu)
- IL17RC (interleukin 17 receptor C)
- KCNJ12 (potassium inwardly rectifying channel subfamily J member 12)
- KRIT1 (KRIT1 ankyrin repeat containing)
- LOXL1 (lysyl oxidase like 1)
- MAGOHB (mago homolog B, exon junction complex subunit)
- MAU2 (MAU2 sister chromatid cohesion factor)
- MOG (myelin oligodendrocyte glycoprotein)
- MPC2 (mitochondrial pyruvate carrier 2)
- MPP3 (MAGUK p55 scaffold protein 3)
- NCAPD2 (non-SMC condensin I complex subunit D2)
- NPBWR2 (neuropeptides B and W receptor 2)
- NPEPL1 (aminopeptidase like 1)
- NPRL3 (NPR3 like, GATOR1 complex subunit)
- NUSAP1 (nucleolar and spindle associated protein 1)
- OLFML2B (olfactomedin like 2B)
- P2RY13 (purinergic receptor P2Y13)
- PHGDH (phosphoglycerate dehydrogenase)
- PKLR (pyruvate kinase L/R)
- PKP3 (plakophilin 3)
- PPP2R5D (protein phosphatase 2 regulatory subunit B'delta)
- PRCP (prolylcarboxypeptidase)
- PRY (PTPN13 like Y-linked)
- PTK2B (protein tyrosine kinase 2 beta)
- PTMA (prothymosin alpha)
- REEP4 (receptor accessory protein 4)
- RPL18 (ribosomal protein L18)
- SOS2 (SOS Ras/Rho guanine nucleotide exchange factor 2)
- SPATA6 (spermatogenesis associated 6)
- SYNGR3 (synaptogyrin 3)
- TADA3 (transcriptional adaptor 3)
- TRPM3 (transient receptor potential cation channel subfamily M member 3)
- UBQLN2 (ubiquilin 2)
- ZNF586 (zinc finger protein 586)
- ZNF783 (zinc finger protein 783)
- ZNHIT2 (zinc finger HIT-type containing 2)
- ZWINT (ZW10 interacting kinetochore protein)

Down-regulated or lower (68):
GP2, ATXN2L, PLA2G15, EPHX2, KNOP1, COPZ1, BCAT2, KDSR, NALF2, COL6A1, TMEM230, YRDC, CLEC1B, AMIGO2, CD3E, GMFB, LFNG, ALDH9A1, BMAL1, PAX8, ATP2B3, OR10J1, ARMH3, MFNG, COPE,
PFKL, CASP2, ATF4, CLUL1, BLVRB, CALD1, CLN3, CASP1, CSN1S1, LINC00652, COL18A1, BNIP3L, LINC01565, ALDOA, DNAAF2, ITCH, NTRK2, EXTL1, CBX8, DPY19L2P2, RUVBL1, ICOS, URI1, DSP, ELK4,
BCL2L1, TIPARP, DKK3, ICAM1, BCL7A, PLEKHH3, COG2, EPS8L2, FERMT2, ASF1A, HLA-DRA, NRIP1, ADAM17, HTR5A, STAT3, GNAT3, DERA, DHDDS
